# CPC014 HEPG2 6H-s1266-10.0

Organism: Homo sapiens
Source: Enrichr library LINCS L1000 Chem Pert
Set type: genes differentially expressed after treatment with a drug or compound
Resource: https://clue.io/

Up-regulated or higher (46):
PRKAR1A ACTB RASGRF1 ADAMTS2 AP3S2 CLSPN DHX38 COMT CELF3 CPS1-IT1 ATF4 EBP CCNH DKC1 ADGRB1 ARFGEF1 VIPAS39 ZNHIT2 CLPP GAPDH BBS4 BAHD1 ABHD5 TPD52L2 CALU
HEMK1 AAK1 ADCY3 WIPI1 ATXN7L1 KIF5C GPR137B ATP9A DLG3 HDAC6 BET1 PRKAR1B ADD3 REX1BD HLA-DOA ZNF783 DCTN5 BRD4 DHRS12 CYB5B GCM2

Down-regulated or lower (92):
ABCE1, AGBL3, AGL, ALDH3A2, ALOX5AP, ARHGAP28, ATP6V0E1, BATF, CA12, CREBL2, CRTAP, CYLC1, DLEC1, DLGAP4, DSG2, EPHA3, EPS8, ETS1, FBXO9, FOXC2, FRS3, FZD9, G6PC2, GABPB1, GJB3,
GJB5, GNA15, GOLGA2, HNF4A, HNRNPF, HSPH1, HUNK, IDH3A, IFT122, IFT74, IL13RA1, ILF2, IMPG1, INTS9, IPO7, ITGB3, JMJD7, KAT7, KAZN, KCNA2, KDELR2, KDM3A, KIAA0509, L1CAM, LARP1,
LINC00115, LSM14A, MCTP1, MELK, MLN, NOX4, NPBWR2, NPEPL1, NR0B1, NR0B2, NR2E3, NR2F6, NRSN2, NRTN, NSUN6, NUDT7, NUP188, OPRM1, OR10J1, P2RY14, P2RY2, PCLAF, PIP4K2A, PMP22, PMPCA,
PMVK, PNLIPRP2, PPP1R14B, PREPL, PRPF18, PSG1, PVR, RACGAP1, RAP2A, RARB, RBCK1, RFC5, ST3GAL6, TCF21, TLE1, TMT1A, ULK2
